# CPC006 HA1E 6H-chaetocin-0.08

Organism: Homo sapiens
Source: Enrichr library LINCS L1000 Chem Pert
Set type: genes differentially expressed after treatment with a drug or compound
Resource: https://clue.io/

Up-regulated or higher (156):
AASS, ABHD6, ACAA2, ADAM17, ADCYAP1, ADRA1A, AGK, AGL, AGO2, AGRN, ALDH1A3, ANAPC13, ANK1, ANKRD49, ANXA2P2, AOX1, AP2B1, AP5Z1, APMAP, ARHGEF17, ARID4B, ARL6IP1, ARMC1, ASB4, ATP2C1,
ATP9A, ATRX, AURKA, BAG3, BAZ2A, BCL10, BIN3, BNC1, BSPRY, C2CD2L, CA4, CACNB2, CALU, CBLL1, CCDC144A, CCL5, CD163, CD4, CDC14B, CDC40, CDC45, CEND1, CEP76, CEP85, CFH,
CLCNKB, CMAS, COPZ1, CTSS, DCAF11, DERA, DICER1, DPF2, DUSP6, EI24, EIF3J, EIF4G1, EP300, EPHA3, FAM50B, FERMT2, FGFR3, FKBP1A, FN1, GCLC, GLIPR1, GOLGA8A, HDAC6, HDGFL3, HGD,
HLA-DRA, HNF4G, HSP90B1, HSPB6, HSPH1, HTR5A, HUS1, IFT81, IGHM, IL16, ITCH, ITGA2B, ITPR3, KAT2B, KCND3, KDM4A, KHDRBS1, KHDRBS2, KLHDC8A, KLK8, KPNA6, LAMB4, LAMC3, LAP3, LDOC1,
LIMK1, LRTM1, LYST, MACF1, MAPKAPK2, MCTP1, MEAK7, MELK, MLF1, MRM2, NEMP1, NOTCH1, NPRL3, NPTN, NPTX1, NR4A3, NREP, NRXN2, NTRK2, OAT, OPRM1, PGM5, PLCE1, PLXNB2, PROS1,
PRPF18, PTK2B, PTMA, PTPRJ, RBFOX1, REEP4, RPA1, RREB1, SH3BP5, SIGLEC8, SNX3, TAFAZZIN, TANK, TAPBPL, TBC1D1, TBC1D31, TMEM258, TNK2, UBE2C, WFDC8, WSB1, ZBTB24, ZNF586, ZNF783, ZNF787,
ZNF79, ZNHIT2, ZNHIT3, ZNHIT6, ZSCAN12, ZWINT

Down-regulated or lower (137):
WASHC5, PPARG, TALDO1, CAPRIN2, MAMLD1, CTSD, DAG1, CTBP2, CHM, CYP2A6, EML3, ARHGAP32, BLMH, CCNA1, CLEC7A, AHNAK, XPNPEP3, EHBP1, DAB1, HCG4, DCAF7, NGRN, USP6NL, CUL4A, CHD7,
KHDC4, VPS28, PRCP, AMACR, NUP93, CROCC, CCN2, CAV1, CALCA, B4GALT7, OGDH, ADAMTS8, EED, EIF5B, SFN, SMC4, STAT5B, PTPRF, GM2A, CEP135, SMNDC1, EVL, ACO2, EXO5, CYP3A43,
EGR4, ANO10, FER1L4, CNOT4, MYDGF, HEG1, C11orf71, JADE2, FLOT1, ATP9B, FSTL3, ARMH3, METRN, CHD4, FOXO4, BID, ARIH1, CSGALNACT2, PPIE, GPR107, CSNK2A1, LPGAT1, CDC14A, NENF, CHI3L1,
TANC2, CSPG4, ATP8A1, COL9A2, APLP2, CHKA, PLSCR3, DAGLA, CYP4F11, DOK4, DOT1L, FBXO38, STK25, PTPRK, ALX1, GET1, CHRNG, KCNK1, CBX8, PUM2, ERVMER34-1, GTF2E2, HTT, DNM1, CRCT1,
CDK16, CXCR5, CTSH, CALCB, TXNL4B, COL6A1, TWF2, CD28, CDT1, BHLHE40, CES2, BRD4, FAM120A, HTR3A, EDNRB, LIPA, LPCAT4, COL9A1, ABCG1, CSH1, EIF5A, BNIP3L, BEX4, PSIP1, RFXANK,
ELK1, ADAM22, AMBN, AICDA, SQOR, ACKR3, GRAMD1C, ATP6V0A2, CPS1-IT1, STAT3, IGF2R, TLCD3A
